Gene list: MCF7 CRIZOTINIB 10NM 24H
Species: Homo sapiens
Database: Enrichr library Sciplex Drug Perturbation Signatures 2025
Set type: genes differentially expressed after treatment with a drug or compound
Resource: https://jaspar.elixir.no/

Up-regulated or higher (497):
ANKS1B, SACK1B, CCDC47, EEF2, BASP1, SNX14, SLF2, TSPAN13, DCP2, NALF1, KMT2C, CYP20A1, SLC4A10, VAV3, ELAPOR1, TANC2, TM7SF2, ZNF714, JMJD1C, ARHGAP5, FAF2, TANK, ENPEP, SMAD3, RXRA,
DCP1A, ARL8B, CAMKMT, DDX54, NIPSNAP2, SCAF8, FBXW7, CDK5RAP2, ATRX, FNBP1, PKP4, SCD, BLTP1, TNPO2, RRAS2, IFI6, MGMT, ESR1, RNF149, ATM, ABLIM1, KAZN, NPAS3, CMTM4, CRACD,
NSD2, DIAPH2, ENSA, STK38, BRAF, RPS2, RACK1, KLHDC10, TMEM150C, SORT1, DNMBP, WIPF1, FOXP1, FBXL17, SCAF11, ARL8A, WDR73, TNRC6B, TRIM33, IFITM3, NT5C2, MGME1, DENND4A, RANBP10, DNAJC13,
NAA25, SLC71A2, TAF2, HECW2, SIPA1L1, RNF38, EEIG1, DAND5, HSPA5, STAG2, SLC37A1, LRPAP1, TRPS1, ROCK1, ARHGAP12, RPS8, ZNF721, LDAH, CTSB, MAN1A1, TDG, DNASE2, KTN1, ADAMTS19, KCNK6,
PHF21A, RPS16, IPO7, AFG2A, ZNF217, NECAB1, INTS2, ZNRF1, PARP4, SDK1, PXDN, HSPA4, ATG10, SCFD1, PPM1G, CRCP, UGGT1, AAK1, PUS7, TULP4, RBM6, EIF4G1, SLC25A13, RALGAPA1, LYPD3,
ITGA3, CTNND2, FOXK2, ERC2, TRIM37, MED12, PHACTR2, COL5A1, NSMCE2, FLNB, CCM2, SETD2, POGZ, XKR6, SAFB, MYO10, STK24, QRICH1, MAP4K3, EMP2, NEBL, MPP2, APBB2, GLG1, RDX,
PITPNC1, SULF2, CCAR1, ITPR2, YME1L1, ATP2B1, RUFY1, INPP4B, AVL9, AFF1, CALCR, RBX1, PIEZO1, IFT74, RPS4X, UBE2H, SQLE, MAPK8, ZKSCAN1, KLHL42, RPS19, LMBR1, SMARCD2, STC2, EHMT2,
NRCAM, JARID2, KMT5B, HINT1, CELSR2, SNW1, UTRN, GFPT1, PMEPA1, COMT, DCDC2, SMARCC2, ABCA12, ZDHHC14, HM13, TATDN1, TTC28, XBP1, TAOK1, CCSER2, MLLT3, SNX27, GSE1, RAB15, MTHFD2,
LARP4, USP15, PBX3, CENPP, ENAH, ATAD2B, ITM2B, PARP8, USP34, TRPM7, EXOSC10, SERINC5, ABI2, EXOC4, SPIDR, KIAA1328, ZMYM5, SIL1, ZFP64, ASAP1, SMG6, ELP2, TBCK, IGFBP5, AQR,
TASP1, PRLR, BCAP31, ERBB3, ZC3HAV1, FCHO2, WDHD1, YIPF4, EIF4B, SLC2A4RG, XYLT2, NARS1, ARHGAP35, ARRDC3, NQO2, COL4A5, SFTPA2, SLC7A2, MAML3, PPHLN1, SLC35E3, LRP1B, PSMD12, AFF4, INTS1,
AGAP1, ERCC6L2, MAST4, CASZ1, XPO1, LGALS3BP, USP48, SERF2, TMBIM4, TBC1D1, RSL1D1, RERG, NBEAL1, VPS13C, TBL1X, MBTD1, PHTF2, MCC, HECTD1, DSCAM, PRRC2C, CXXC5, ABHD2, DTNA, MTDH,
TIAM2, FCHSD2, MYOF, AUTS2, TMCC1, CNOT11, SMG1, ANKRD28, TFRC, CHCHD3, RPS27A, TBC1D14, CLPTM1, SUSD6, EXOC6B, ATXN3, GATC, SYTL2, CHD8, PUM2, RPL12, ACBD6, COX7A2L, NIPBL, RPL35A,
PGR, GNGT1, ASS1, RPRD1A, RPS23, KIDINS220, ARSG, RBPMS, MALRD1, CREBBP, HNRNPU, SYNGR2, SH3D19, SCD5, STRBP, KRIT1, CHD4, SLC39A6, SIDT1, CHEK2, VPS13D, ZFC3H1, GDNF, ZNF789, PPM1E,
SPCS1, MB21D2, IFT88, ZFAND3, EPC2, CA12, TEAD1, OSBPL1A, AKAP13, LYPD6, NRP1, LASP1, ATP5F1E, KNOP1, TNRC6A, BAIAP2L1, WASHC4, PLCB1, GLRA3, IGFBP4, HUWE1, DBI, BMP7, EPS15L1, ARTN,
CCNY, SPNS1, SEPTIN9, UBE2K, LRP10, DTWD1, PTPN21, SAMD12, EIF2AK4, ATP8B1, SCAMP2, CEP350, SYNE2, UBE4B, TMEM64, DHCR7, BPTF, SCAMP1, SOX4, RGS6, PPP1R12A, ZFHX3, RALGAPA2, GREB1, RERE,
FDPS, HIPK3, EMCN, RPL29, IWS1, MYO9A, KHDC4, RPS24, ZYG11B, RAD23B, NCOA2, AEBP2, TRIP11, PTPRE, SETX, PBRM1, SCAPER, DSPP, ANKLE2, ARHGEF11, NFATC3, TMOD3, DYM, TSC22D2, SATB2,
ALCAM, GARRE1, ZMYND8, SYT1, NCAM2, LRP5, RBM33, NLN, METTL16, EIF4G3, ITPRID2, UBR3, MGAT4A, WWP1, NRIP1, POLE2, GOLGA3, THOC2, KATNIP, NCOA3, SLC6A14, NPEPPS, RTF1, TMEM131, DDOST,
LDB2, KCMF1, AP4E1, TRIO, AGR2, ELP4, TENM3, TFF1, SREBF2, ARHGAP10, ATXN7, ARL15, DOCK1, FTH1, DERL2, PKIB, FKBP5, PRPF38B, BCAS3, GPHN, FAM168B, MAVS, COBLL1, IREB2, VPS53,
NUMA1, COP1, VPS54, ANK3, STARD13, PTPRK, DCTN4, MECOM, R3HDM2, CALR, DNAJB12, USP20, NUCB1, KDELR1, PPP3CA, DIAPH3, HIBCH, SLC26A2, FASN, MBD5, STC1, TACC1, GNAI2, SRRM2, TM9SF2,
CCND1, SRPK1, EXOC2, PTK2, RPL26, MAN2A1, CHRNA5, ABCC5, PTPRF, USP40, CCDC137, AKAP1, PACS2, RPL4, ARID5B, CNKSR3, MAPT, FRAS1, CDK19, PCLO, SPTAN1, LTN1

Down-regulated or lower (499):
ABHD5, ACACA, ACADVL, ACAP2, ACTG1, ADCY1, ADGRV1, ADI1, AFTPH, AHCYL2, AK1, ANKIB1, ANKRD11, ANXA2, APOLD1, APPBP2, APTX, AREG, ARF4, ARHGAP1, ARID1A, ARID2, ARL6IP1, ARPC3, ASPM,
ATAD2, ATF7IP, ATG7, ATP2A2, ATP5F1A, ATP6V1A, ATP9A, ATXN2, AZIN1, BACE1, BARD1, BCAS2, BCAS4, BCL2L11, BIRC6, BLVRB, BMERB1, BMPR2, BRD4, BRK1, BRMS1L, BRWD1, BTG1, BUB1, BZW2,
CALM1, CAPZB, CARHSP1, CARM1, CASK, CAV1, CBL, CBX5, CCNI, CCSER1, CCT7, CD59, CD81, CDC14A, CDC25B, CDC5L, CDK13, CELF1, CELSR1, CEP55, CERT1, CHCHD2, CHURC1, CLDN7, CLIC4,
CLPX, CLSTN1, CLSTN2, CMC2, CNOT4, COPE, CORO1B, COX4I1, COX6C, CSNK2A2, CSRP1, CTNNA1, CTSD, CYRIB, DAAM1, DAGLB, DCAF10, DCAF7, DDX42, DENND1A, DGKZ, DHDDS, DHX40, DLGAP5, DNAJB6,
DNAJC11, DNAJC2, DNAJC5, DNMT1, DOCK5, DOCK8, DSTN, DYNC1H1, DYNC1LI1, E2F1, ECE1, ECPAS, ECT2, EFTUD2, EGR1, EIF4A1, ELOVL1, ENO1, ENPP1, ERBIN, ERH, ESRP1, EVL, EXOC5, EZH2,
EZR, FAM133B, FAM168A, FAM174B, FAM217B, FANCA, FANCI, FANCM, FAU, FBP1, FBXO33, FGF12, FGF13, FKBP3, FN1, FOXM1, FRYL, FZR1, G2E3, GAK, GALNT10, GALNT6, GAN, GAPDH, GATA3,
GLO1, GMPS, GNA14, GPATCH8, GPBP1, GPRC5A, GPSM2, GRHL2, GRID1, GSPT1, GSR, GTF2F2, H1-10, H3-3B, HACD2, HCFC1, HELLS, HERC4, HIF1A, HLTF, HMGB1, HMGXB4, HNRNPA1, HRNR, HSCB,
HSDL2, HSP90AA1, HSP90B1, HSPB1, IDE, IDI1, IGSF3, INF2, IRS1, ITGB1, ITPKC, KAT6A, KDM2A, KDM5B, KIAA1958, KIF16B, KIF21A, KLF6, KLHL18, KPNA1, KPNA2, KRT18, KRT19, KRT8, L2HGDH,
LAMP1, LAPTM4A, LARP4B, LCORL, LDHA, LDLR, LDLRAD3, LIN54, LITAF, LLGL2, LMNA, LMNB2, LOC112694756, LRCH1, LRIG1, LYPLA1, MACROD2, MAGI3, MAML2, MAP3K11, MAP3K20, MAP4, MAP4K5, MAPRE1, MARK2,
MARK3, MAST2, MASTL, MCM4, MDGA2, MEF2A, MEPCE, MGAT5, MIS18BP1, MKI67, MLF2, MOSMO, MRFAP1, MROH1, MRPL30, MRPS34, MTCL2, MTRR, MUC1, MYH9, MYL6, MYO1E, NAV2, NBAS, NCKAP1,
NCOA1, NDUFS1, NECTIN2, NEDD9, NEO1, NHERF1, NIPAL2, NIPSNAP1, NPNT, NQO1, NR3C1, NR6A1, NRDC, NRG3, NSD3, NUCKS1, NUFIP2, OLA1, OPA3, OST4, P4HB, PA2G4, PACS1, PAIP2, PALLD,
PAN3, PANK3, PAPOLA, PARD3B, PARP14, PATJ, PCDHB16, PCED1B, PCNX4, PDE8A, PER2, PERP, PGRMC2, PHPT1, PICALM, PIK3CB, PIP4K2A, PITPNB, PKM, PLEC, PLEKHA6, PLOD2, PLXDC2, PLXNA4, POLDIP3,
POLR2A, POLR2L, PPFIA1, PPM1D, PPP1R12B, PPP2R5C, PPP2R5E, PPP4R1, PRDM2, PRKCH, PRKCSH, PROSER2, PRPF3, PRR11, PSMB4, PSMD1, PSMD2, PSMD5, PTGES3, PTPN3, PTRH2, PUM1, QSER1, RAB10, RAB40C,
RAB7A, RABGAP1, RABGAP1L, RAD51B, RALA, RALGDS, RALGPS2, RALY, RANBP17, RASAL2, RBM26, RBM39, RCOR1, REV3L, RFWD3, RGS12, RGS3, RHOBTB3, RICTOR, RIN2, RMND1, RNASE3, RNF115, RNF130, ROBO1,
ROCK2, RPL23A, RPL30, RPL39, RPL7, RPL8, RPLP0, RPN1, RPS17, RPS5, RPS6KB1, RPS7, RRP36, RSBN1, RSF1, S100A10, S100A11, SACK1H, SAP130, SAP30BP, SBNO1, SCAI, SCARB2, SCCPDH, SCYL1,
SDC4, SEC11A, SEMA3C, SEPTIN7, SERBP1, SETD3, SFMBT2, SGCG, SH3BGRL, SKA2, SKI, SLC1A5, SLC24A3, SLC2A10, SLC35F5, SLC38A10, SLC9A1, SLCO3A1, SMC4, SMG7, SMIM14, SMIM44, SMURF1, SND1, SNRNP70,
SNRPD2, SNX6, SPATA13, SPPL2A, SREBF1, SRPK2, SRSF10, STAU1, STT3B, STX6, SUPT16H, SYNJ2, TACC3, TAF4, TBC1D5, TBC1D9, TCEAL4, TCF20, TCF7L2, TFAP2A, TGFB2, THOC7, THSD4, TICRR, TIMM23,
TIPARP, TK1, TM9SF3, TMED10, TMEM165, TMEM258, TMSB10, TOP1, TOP2A, TOP2B, TOP6BL, TPI1, TPM1, TPM3, TPM4, TPX2, TRA2A, TRAPPC10, TRAPPC9, TRIM28, TSC22D4, TTF1, TUBA1B, TUBB4B, TUFT1,
UACA, UBAP2, UBB, UBE2D2, UBE2D3, UBE2V2, UBL4A, UBN1, UBTF, UEVLD, UGDH, USP3, USP32, USP36, USP43, USP9X, VAPB, VCL, VGLL4, VMP1, VPS35, VPS72, VTI1A, WARS1, WASHC5,
WDFY2, WEE1, WWOX, WWTR1, XIAP, XRN1, YAF2, YWHAE, YWHAZ, YY1AP1, ZC3H13, ZC3H8, ZCCHC2, ZDHHC12, ZDHHC20, ZFYVE16, ZNF207, ZNF33A, ZNF346, ZNF398, ZNF566, ZNF718, ZNFX1, ZRANB3
